Set: (R)-Verapamil (hydrochloride)_A549
Species: Homo sapiens
Database: Harmonizome dataset Tahoe Therapeutics Tahoe 100M Perturbation Atlas
Description: (R)-Verapamil (hydrochloride) perturbation in A549 cell line (Tahoe Therapeutics)
Set type: drug perturbation
Association: gene-drug perturbation associations by differential expression of gene following drug perturbation
Measurement: gene expression by RNA-seq

Increased expression (100):
NRIP1, PITPNC1, MT2A, CRIM1, MCL1, ARHGAP26, GPRC5A, FLNB, THSD4, RPS4X, DOCK5, IMMP2L, UACA, RPL23, TBC1D8, RPS12, NPAS2, RPS19, DCBLD2, RPS3, RPL37A, RPS17, HIVEP2, EGFR, EPAS1,
SMYD3, PDE4D, RPL26, BCL2L1, TFPI, ERRFI1, ANGPTL4, RPL18, PRRC2C, SHB, PMEPA1, RFFL, ZSWIM6, WWOX, FAT1, CTNNB1, CMIP, RUNX1, AKAP13, CYP24A1, RPL31, ATXN1, SAMD4A, GBE1, NEDD4L,
BPTF, VPS13B, BMP6, NDRG1, RPS8, RPL36, VEGFC, RPL5, ATP2B1, HMGA2, ITPRID2, PTPRF, MINK1, AHR, USP47, LPCAT1, ERBIN, ABTB3, AGAP1, DSCAM, MAFK, FLNA, NHS, RPS2, SLC35F3,
RPS11, RPS29, EFNA5, KANK1, KDM7A, UBASH3B, ZC3H12C, RAD51B, RBBP6, TGM2, MPRIP, HERC4, SEPTIN9, RIMKLB, MBNL1, TGFBR1, PFKFB3, RPL9, CEMIP2, NHSL1, SLC38A2, GPATCH2L, FOXP1, TRAPPC9, GRAMD1B

Decreased expression (100):
SERPINE1, ANXA2, GAPDH, FTH1, AKAP12, HSP90B1, HSPA5, FTL, USP3, MDM2, IGFBP3, SOD2, ACTG1, ERO1A, PGK1, AKR1C2, AHNAK, STAT1, NAMPT, KCTD9, GOLGA4, PTGS2, PAPPA, CANX, PTMA,
PKM, CA12, SPTBN1, UBC, ITGB1, S100A6, KDM3A, RAB1A, LDHA, TPM4, LOC112694756, P4HB, RRBP1, PTPRJ, PHLDB2, HELZ, ALDH1A1, VCL, SPAG9, PABPC1, IGFBP4, MAP1B, PARP14, HDLBP, TKT,
GFPT1, CLINT1, POTEF, RIGI, RPS6, VDAC1, NCOA7, EIF1, SETD5, IQGAP1, OSMR, TMSB4X, LMAN1, RPL4, AKR1B1, RNF213, COPB1, KPNB1, SRP54, SLC38A1, ADAM9, ARL5B, BZW1, RTN4, RPLP0,
BHLHE40, HSP90AB1, HSPD1, FNDC3B, NPEPPS, CNOT2, ENO1, H1-0, KRT81, HIP1, WDR45B, RBM39, ANKRD11, SP100, TMEM263, ADAM17, MON2, RAB2A, ATG7, SBF2, RAI14, ACBD3, UBR5, DENND4C, ARF1
